Silenced gene: CTTNBP2
Species: Homo sapiens
Database: CM4AI KOLF21J CRISPRi Gene Perturbation Atlas, Harmonizome

Up-regulated genes (219):
MYCL, AKR1D1, NFAM1, CD8B, SDHAF1, LMX1B, RPL8, PTPRC, ACOX2, SAFB2, COX6A2, MAP3K13, SHC4, PRTN3, CAPN8, ARFGEF3, TMPRSS11A, TMEM235, U2AF1L4, ACP7, NPIPB7, FCN3, CTSZ, IGFALS, ALDH3B2,
C1orf198, GPBP1L1, SNX21, AMER3, CFAP65, HGF, SMIM31, ITPR1, FOXR1, DECR2, C1orf105, MAZ, EVI2A, CHRNB3, C19orf67, CCDC177, ANGPTL3, DUXA, ZPLD1, CFAP157, FBXL12, H3-4, ESAM, SPMIP3, MRPS33,
PRAP1, SSTR5, NR0B1, C9orf50, SMIM10, TNR, WHAMM, TAF12, PRPF38B, CHRNG, ABAT, SPDEF, ACTL10, ZNF99, CEND1, SLC25A6, ITIH2, CLEC12A, CEACAM21, SH2D1B, CHRDL2, QSOX1, CYSLTR1, SPI1, GDF11,
NDP, CLEC1B, DCST2, FIBIN, SLC22A8, MRPL20, GPR52, HMG20B, METTL4, MPIG6B, SIAH3, MAMLD1, ECHS1, CPLX4, GIPR, CTAGE1, EFCAB9, UBASH3B, ASB9, RPSA2, NFE2L2, TLE6, LCNL1, PRICKLE4, NOTUM,
TRPV6, SYNE3, TOB1, TOGARAM2, TRPM5, PSTPIP1, PMP2, ADGRD1, CHST5, SCN2A, REM2, PNKD, RPS19, EFCC1, BIN1, SPACA5, SRSF9, GCNT3, PNPLA1, HMX3, ACE2, SPACA3, ECM1, VSX2, OR6J1,
PRB4, SPINT4, RDH10, ANKRD53, FRK, C6orf62, RPS14, FLYWCH2, DNAAF19, CEBPA, WNT3A, MFAP5, RIMBP2, ENTPD7, ISM2, HES2, ADCY4, THBS2, CST1, RETNLB, RHO, LHX2, BDKRB2, TM4SF20, TPBGL,
SLC22A11, TRIM60, IFIT1B, SOX8, SCRT2, PRSS38, LY6H, BTC, KLRF1, OR10A4, ZNF628, TBPL2, LOC124902694, MXRA8, IL17B, SERP2, FLI1, RHOJ, TMEM119, TLCD3A, SLC22A9, CIROZ, HCRTR1, MS4A5, CXCR2,
AGAP3, DHRS9, CWC25, SMIM42, BLMH, LGALS4, ADGB, STKLD1, GTSF1, LHFPL2, CDS2, SLC6A7, S100G, SEM1, RPN2, CAPZA1, VCX3A, FKBP1A, RFPL2, AWAT2, OR9Q1, BFSP2, TRAPPC2L, NT5DC4, IZUMO3,
CMTM5, SAMD11, CCDC12, PCDHB4, FRA10AC1, TRIM77, LAPTM5, PRR18, FOSB, RYR3, FXR1, ICAM2, CFAP410, DND1, SAG, TIAM1, BRDT, IL33, FADS6
